Chr16P11 Candidate Qprt Leads GSE113734 1
Homo sapiens, Enrichr library RNAseq Automatic GEO Signatures Human

Study: GSE113734
Set type: genes differentially expressed between conditions of a GEO RNA-seq study

Up-regulated or higher (250):
KLC1, RHOB, NRXN1, LAMP1, PRXL2A, SIX3, SNRNP25, SYT4, CRABP2, PGAM1, ADAM12, DCLK1, IRS2, TM4SF1, FIS1, MTRNR2L12, SFPQ, ICMT, COMMD5, IGFBP5, CGA, GAP43, FBXO9, UQCRQ, SRSF8,
ELN, MT-CYB, YWHAB, TPI1, ATP6V0E1, TGM2, VIP, CD63, CMTM3, FGF14, ARLN, NDN, MT-ATP6, WDR77, RAB7A, HNRNPD, POLR2L, CYCS, GATC, DLK1, ELAVL4, CTC-260F20.3, CELF5, TXNDC17, RRM2,
HSPE1, MANF, EMC10, IGF2R, BPHL, SV2C, MIMS2, METRN, SPATS2L, HAPLN1, TPM1, LTO1, SLC2A6, GFRA2, NDRG4, SLC18A1, ACTB, PDGFRL, QDPR, CRABP1, MMACHC, CDK2AP1, CHGB, MTG1, PGK1,
FIBP, UBE2L3, TMEM98, NES, PTGER2, NPY, ATP6V1C2, SEPTIN6, OGG1, ASL, DHX9, DNAJB11, TFAP2B, UQCR11, CNPY2, GDF11, MGP, ATP6V1H, LPAR1, TM9SF2, NEFL, DPYSL3, MYL6, PRKAR1A, CREM,
FGFR1, ITGB5, C11orf96, HLA-A, NQO1, AKR1C1, LGALS1, GULP1, ARHGDIB, YWHAG, GNAS, MT-CO3, VCAN, MICOS10, TXN, PPIA, ECEL1, TRA2B, ARF3, LGR5, SCN9A, PLTP, LDHA, PCCB, MXRA7,
GPR37L1, LGALS3BP, HNRNPM, INA, HSPA8, PDIA4, SLC35B1, TRIOBP, SNF8, INHBA, ANXA11, PHLDA3, MARCHF9, MAP1B, CTSB, PLEKHA6, MARCKSL1, SPCS2, ANTXR1, NDUFC2, SNX22, UBXN11, SRSF2, ITGA1, CHRNB2,
HAND2, SRSF3, VGF, DYNLL2, PAM, SNRPN, EID1, COL5A1, NCS1, SFRP1, DKK1, TMT1A, TSTD2, SLC25A4, HSP90AA1, TMEM140, DYNLL1, SLIT3, CA12, CDH11, SYBU, TM7SF2, THY1, ARL6IP5, TUBA1A,
ADI1, NME1, PLPPR5, KLF7, BEX1, ANTXR2, TM4SF4, ENO1, SYT11, SLC12A8, STRA6, COMT, HERPUD1, RAMP1, MT-CO2, SYNC, SPARC, EIF1AX, TIMP1, NREP, RGS5, BCLAF1, CD59, ZBED3, BEX3,
COX20, FUS, HNRNPA2B1, RGS4, SNCA, CGREF1, CLU, MLLT11, MARCKS, DCLK3, NR0B1, COLEC11, COL3A1, TRAF3IP2, RPP25, ST3GAL6, MT-CO1, SAMD14, RPL22L1, PLEKHO1, ATP5F1E, EIF5AL1, VPS41, MT-ND5, IGF2,
PHYKPL, ARPC4, ENSA, AK1, STMN1, TMOD1, EHD3, GNG11, DCN, LTBP1, CXCL12, UBE2N, FAIM2, RNASEH2C, DBNL, ZNF326, TFDP1, BCAT1, HSPA5, TPM3, NDUFB2, TIMM8B, DBH, BZW1, MXD4

Down-regulated or lower (250):
CYP26B1, RP11-55K22.2, CDK1, ARL6IP1, ZNF431, ZNF277, PHOX2A, RPL23A, SIKE1, RPL31, RPS2, RPL17, PAK4, CDKN3, EIF1, CADM3, TRMT10A, CCT4, EIF4A2, PPIL6, NOP53, HDAC5, PDZRN3, POLR1D, TOMM20,
RPL18, RPS21, RPS16, SLC25A6, LRPPRC, DPP6, RPS10, RPL9, HHLA2, POLR1G, IPO5, DCAF13, RNF114, RPL36, FSD2, RPS27A, IMPDH2, RUMY4, TUBB2B, RPL11, VMA21, RPL13A, CPD, RPLP0, COL11A1,
DLGAP4, RET, SNX2, RPL3, RPL17-C18orf32, EIF4B, CLCC1, NBEAP3, NSUN7, RPS14, ACTG1, FXR1, RBM33, PTGR2, PIM3, EIF3E, EIF3L, CEP70, ERI1, RPL19, ASPM, RPS3, NPM1, RPS19, IER5,
RPL10A, RPL7A, FTL, PMS2, RPL13, TBC1D15, PTX3, CA5B, BET1, C12orf76, RUMY1, GOLT1B, SNAPC1, EEF1D, RARA, RPL14, HEMK1, RPL41, NAP1L1, ZNF721, TXNIP, NIFK, GLUL, PPP2R3B, ARHGAP28,
LCORL, EIF3M, DRAM2, RPS17, RPL22, RPL6, RPS27, RPS28, TRIM7, GNB5, DPT, NARF, CDT1, PLXNA4, RPL3L, STRN, ZPR1, GADD45A, HNRNPA1, TOP2A, TMEM145, RPS13, ZZEF1, DNASE1, RPSA,
SPP1, CKAP5, OGA, MCMDC2, RPL4, IGHVII-30-43, CCNH, RSL24D1, RPS4X, SERBP1, CDC20, EME2, RPLP1, ARSG, MRNIP, MND1, NELL2, RPS3A, RP11-255H23.2, RPL12, TMEM97, RPL32, DNAJC15, RPL35, PAN2,
ZNF669, RPS18, PTENP1, PDCD4, RPL37A, ARF1, ODC1, DHCR7, UBE2S, CCDC144BP, MIOS, CARHSP1, PBX3, EXTL3, SLC5A2, BTG1, RPL28, EEF1A1, TAF1D, CSKMT, GDF15, PKP4, RPL34, RPL18A, KCMF1,
RPS5, SQSTM1, HNRNPC, RPS23, RPL7, EEF1G, RPL36A, PTTG1, RDM1, IAH1, COX7A2L, RPL15, UBALD2, SCD, ZNF226, ELP2, RPL23, RPL29, CAMLG, RPS25, CLNS1A, RPL26, TKT, CTSH, SCG5,
TRIM59, RAB3C, H1-10, RPL35A, OSER1, EIF3H, RACK1, RPL37, TTC8, LAMC1, TOMM7, BTF3, RPS12, SLU7, RPS29, CCNB1IP1, RPS15A, CDC25B, NTAQ1, RPL27A, RPL9P8, COPB2, RPL21, PDGFRA, C18ORF21,
LASP1NB, GFOD3P, RPL30, RPLP2, RSL1D1, CIMIP2A, MRPL10, EIF3F, NSA2, RPL5, RPS20, KDELR2, RPS8, BBIP1, SLC25A3, KYAT1, LPCAT4, CTBS, IRF2BP2, PAAF1, RBMX, EPHX2, BUB1, RPS7, RPS11
